Organism: Homo sapiens
Source: Harmonizome dataset Carcinogenome Chemical Perturbation Carcinogenicity Signatures
Set type: small molecule perturbation
Association: gene-small molecule perturbation associations by differential expression of gene following small molecule perturbation
Measurement: gene expression by L1000 assay

Increased expression (1000):
HSPA1A, FOXO4, NUCB2, DNAJB2, H2BC21, PTPN6, ST6GALNAC2, NCK2, CALCOCO1, CNRIP1, P4HA2, NUDT9, SLC2A10, PRSS23, GSTZ1, ABHD4, GOLGB1, KDM5A, HMOX1, IGFBP3, LRP10, ECH1, SYF2, PIK3R3, GCC2,
INTS3, PDXDC1, HDAC5, PBLD, LPGAT1, ORAI3, USP6NL, SQSTM1, GABARAP, HSPA1B, PBXIP1, ST13, S100A4, NANOS3, PSG2, DSG2, CCDC28A, PTPN7, PHF21A, TMEM59, UBQLN2, STXBP2, PLXNB2, WBP1L, ULK1,
GRAMD1C, YPEL5, PDLIM1, PNRC1, TM9SF2, TMEM94, MINPP1, TM9SF3, DECR1, OSBPL2, PHKG2, VPS39, HOXA5, VAV3, UFC1, IGF2R, WDTC1, CNNM2, NRBF2, NLRX1, PIGV, CRELD2, ERBB3, USP9X, RBM22,
CIRSR, TRAK2, OFD1, FAT1, MICALL2, UPK1A, RGL2, ADGRE5, PKIG, MTCH1, LMBRD1, PROS1, BAG6, CASP7, GRN, GABARAPL1, GSDMB, GATA3, FBXW4, VPS11, ACTMAP, CNPY3-GNMT, OS9, GPR137B, PLEKHG6,
CEBPA, ATG2A, SEMA5A, MYLK, MINDY1, MAGEA8, BPTF, PLEKHF1, WHRN, TESK2, DCAF11, OSER1, APOL1, EXOC3, STAT2, EIF3L, SNX6, UBE2L6, KAT2B, EML1, ANKMY2, ATF7IP2, ZNF292, ITGAV, SAP130,
PCBP3, ZC2HC1C, PGPEP1, TMEM50A, ARID3A, ELSPBP1, CYP2C19, P4HA1, HSPA8, MBD5, TBC1D15, CTSV, FDXR, SARAF, CPEB3, TRIM62, CYTH2, MXD4, ATG9A, KIR3DL3, CYP39A1, TMEM254, DAB2, SPAG4, GCC1,
HSD17B14, FUZ, DNASE1L3, PHIP, DNALI1, BSDC1, SIK2, CLN3, SIL1, IGF1R, MMAB, SRP14, LITAF, CEL, ITFG1, CAB39L, SPSB3, VPS35L, ABCB6, IP6K1, SYNRG, HSPB1, DNAI4, BAZ2B, ATG13,
PRCP, CCNB2, NFE2L1, QPRT, PPP1R16B, ZFTA, GALNS, BTG1, CACFD1, TRMT1L, UBXN1, VWA5A, FAXDC2, RNF103, MATN2, RAB17, NADSYN1, TCTN1, KLHDC2, NOTCH1, DRC3, CCPG1, HDLBP, BAD, HBA1,
ZCCHC10, YIPF3, SYNM, FAM53C, TCF15, GIGYF2, RABEP2, KIAA0319L, HNF4G, PDK2, CXCL6, TIMP2, PCDH17, UBE2H, SLC5A3, ISYNA1, BCAS1, SETD1A, FOXJ2, ATG2B, PSG5, ART4, MAP2K5, UBE4B, PRAF2,
FASLG, HAUS2, UBA7, RALGDS, NR1I3, CTSA, ROM1, FAM13B, SLC3A1, NFKBIL1, EP300, TNKS2, IL17RA, PSG3, LMBR1L, CDIPT, SLAMF1, SEC24B, SPAG7, MED23, ATP6AP1, NGFR, ITM2C, PAMR1, GBA1,
PINK1, ERBB2, STX5, RIPPLY3, PDCD4, SDK2, CROT, RAP1GAP, DOP1A, GSTA3, SLC30A3, LMF2, SULT1E1, ZNF384, AMOT, SEPHS2, INPPL1, NR3C1, DNAL4, GHR, ZNF362, GOLPH3L, RAB4B, PSMD4, RDH16,
CCL22, SMPD3, CD5L, NUPR1, WASHC5, TMBIM6, SART1, VPS26A, GDPD3, ACKR3, NPFFR1, BTN2A2, VPS41, WIPF1, DNAJB1, JHY, STK38, RUFY1, SEC24A, PCDHGB5, ZKSCAN4, ELF5, SCRG1, LRRC41, STIM1,
C1QL1, BEST1, PAFAH2, ZNF112, WIPI2, SLC35E2B, NYNRIN, TSC1, CCDC92, HOXA3, HECTD4, MXI1, RING1, TRPV5, RNF186, SAMD9, RAMP1, CTF1, ALG12, AAMP, TCF25, SIRT2, YPEL1, COL21A1, GDPD5,
MLYCD, YIPF6, OXTR, UBE2Q1, APOD, FAM168A, APOF, PROZ, SLC22A1, NOP53, KIAA0930, TFAP2C, EDEM1, SPINT1, C6orf89, HSD3B1, TMUB2, HSD17B2, FGFR3, EFHC1, VIPAS39, PPME1, HSPB8, TAX1BP1, KDM6B,
CDK13, MON1B, CTDSP1, PLA2G4C, ZSWIM8, TCIRG1, PLA1A, USP47, FRAT1, GPC1, FAM110A, MBTPS1, LMF1, ZNF611, LOC122526780, ARID5A, GPR143, NUMA1, PSG6, SERINC3, EFEMP2, PNLIPRP2, PSG4, NDE1, ATP6V1E1,
CCNG1, NCKAP1L, PI4KB, LEMD3, KLHL25, DNAI1, DENND2A, RC3H2, MARCHF8, ARID4B, SAP30L, DDR2, LIMS2, SLC44A1, AQP1, SOX2, HMG20B, CLEC4M, BPGM, CFAP45, PIP5K1C, LPA, EGFL8, PODNL1, SERTAD3,
POLH, RND2, SCPEP1, PYHIN1, OSBP, IDH2, DAPP1, GPR153, BCORL1, WIPF2, MMRN2, CHD4, SPATA7, TPBG, ADAM7, S1PR5, MSI1, CD22, GNL1, PERP, PLEKHO2, DYRK1B, ARMCX5-GPRASP2, ANXA11, FAABTP,
ZNRF2, SYNPO2, CDKL3, TRIP12, DNAJC4, HEY1, RETREG2, TFIP11, NBR1, TP53AIP1, SRD5A2, PIWIL1, PIGU, LALBA, RB1CC1, YIPF4, PLXND1, KCND1, HECA, ATP9A, SHC2, SEL1L, STAU1, MAPKBP1, MARK4,
ZNF446, PLCG2, CRYAB, NDRG1, FABP2, MSMB, B4GALT4, GRB7, CASP9, GM2A, ABCA5, NKX2-2, SLC49A3, INHBC, A4GALT, HINFP, SLITRK2, MAGED2, MARF1, SLC2A4, SLCO4C1, SETD5, SLC25A1, FAM117A, HIPK1,
DKK3, VGLL1, NMBR, ACOX3, KANSL1L, GABRP, MIA, PLEKHS1, UST, TENT2, TSG101, GIPC2, ADO, H2AC25, ZFTRAF1, KLHDC10, PUM1, CYP2C9, CHKB, LDAF1, KIAA0232, BNIP3L, ROPN1B, SLC16A4, PAOX,
PAF1, ZNF548, NXF2B, AGR2, SLC2A1, CNPY3, ADGRG6, USP11, TSPY2, TUT7, ERO1B, DDB2, OR3A3, KLRG1, CLTC, PLXNB3, YIPF1, SPACA9, UPK1B, B3GALT4, VAV1, ATP8B1, UGT2B10, IQSEC2, CLBA1,
ZNF345, CD1B, ZNF224, VPS9D1, BCOR, SOX3, HERC2, KEAP1, XCL1, DDB1, CADM1, HSPB3, N4BP2L1, TTC38, GRHL2, TMEM8B, NAB2, CIAO3, FIG4, PLGLB2, TSNAXIP1, ADGRG1, ASPM, RADX, TRIP11,
B3GNT3, DMXL1, UGT2B15, ELAPOR1, COL2A1, ZBTB48, XPNPEP2, GJC2, SULT1A2, PCBP2, ANO1, PRKX, RPS6KA5, ARID5B, ETFDH, H2AC4, AGBL5, RRAGC, GATA2, TRIM68, PRR11, SCCPDH, GAL3ST1, BMP3, VPS51,
ZNF510, DDOST, SLC29A3, SPTBN5, CTDSP2, GABARAPL2, PPL, CCNG2, HMGN3, AFTPH, N4BP3, DHX38, TLR3, WRNIP1, TSPAN12, CALHM2, DENND2D, H2AC19, ATG101, MNX1, GNRH1, CCR9, SLC28A2, CHD9NB, OPTN,
OPRPN, ACADVL, ING4, GNAI1, BLNK, ABCC5, CHST4, GPATCH2L, JAG2, H2AC6, TSGA10, PLCD1, POF1B, ARVCF, KLRD1, ERCC3, DTX4, CUL7, SLC1A6, AGBL2, MYO1F, IST1, RAB13, NFASC, TAS2R1,
PI4K2A, LCMT1, ATP7A, TSC2, PZP, THBS3, ARHGEF17, MAT1A, IL2RB, WLS, PRKCSH, FETUB, ANKRD37, IL20RA, PIK3C2B, CRYBB1, CYB5R3, RAP1B, SPIN2A, CRISP1, ZBBX, INHBE, TSKU, NUCB1, CLSTN1,
SMUG1, CYP2F1, STON1, ARSA, QARS1, IRF9, OVGP1, ACKR5, CHPF, ELOVL4, GAREM1, AKR1D1, RARG, KLRC3, PNPLA2, KCNJ2, SPATA31C1, ACAP1, SLC15A1, PADI2, UNC50, TBC1D19, CYTH4, APOBEC3G, APOL3,
TRAFD1, KLF8, PPP1R13B, INPP5K, ATOSB, PHF8, EGFL6, H2BC5, ERI2, ARAF, EPHA7, TASL, GRIA1, NR6A1, SENP2, FXR1, CTAGE1, LCAT, EFNB1, ARAP1, UGT2A1, TCF7, BTN2A1, HAO2, MOGAT3,
UPK3A, BMP7, PXDC1, ERN2, DAZAP2, LMAN2L, DNAH9, NKG7, LRRC1, TERF2IP, KLRC4, CCDC181, GALC, KLK1, UBXN6, LRRC49, CAPN6, G6PC2, MYO7A, GCM1, TEAD3, FABP3, COQ8B, ZMIZ1, CYP2J2,
APLP1, CYP11B2, CLCN3, MCOLN3, P2RX4, CLK3, BCO1, MADD, SLC35A1, SSR4, KCNH2, ERCC5, PIGQ, POMT1, CELA2B, MAP1LC3B, PACRG, EPPIN, SETX, SLC7A4, POGZ, RHCE, ZNF212, ITPKB, LIN37,
SPRING1, LHB, EPHB1, TAPBPL, CALCOCO2, IRAG2, ALOX15, ZSCAN16, GRIK4, SIRT1, RCE1, RIPK4, VASH1, MAGEA10, UCP2, EGF, STAG3, SSUH2, KIR2DS2, ZNF33B, ZIM3, MAGEB4, TTC17, IFI6, ZNF358,
GNS, DNAH7, FUT5, EPN3, DNAI2, MAGEH1, PRSS22, SLC38A4, CD63, FBLN2, TAL1, PIK3IP1, SCN4A, GSTA1, PKD1, MOCS1, HAAO, BLOC1S1, PGAP3, DLX4, ZMAT3, DYNC1LI2, MEGF8, HTR6, HLA-G,
GNE, SLC61A1, XCR1, CRIPT, CFHR5, RAPGEF2, KMT5B, FXYD3, ZC4H2, NXPH3, WDR13, H2AC7, ENTPD2, FICD, ALAS1, PDIA3, AP1G1, CD160, SPG11, TRIM49D2, ACAD10, PLPP1, MROH9, PGCKA1, MVB12B,
SFTPA2, ERMAP, ATP2A3, GUCA1ANB-GUCA1A, CELSR2, CDC25B, EDDM3A, INSR, DEFB126, TNRC6B, CIB2, INPP5D, FBXO42, ARFIP2, HMGCL, ANKS1A, TRIM11, UBQLN3, MAP7, MFSD6, ABCA2, BAIAP3, CAPN9, EFNB3, AUTS2,
MADCAM1, LOC124904942, CREB3L2, NFATC1, CD8A, KIF3B, HEXA, SOX30, ANXA4, RSF1, SNX3, GPRC5B, IRS1, UBR2, NPIPB4, ZNF16, DHX40, RANBP10, NDST4, CDK11A, ADGRD2, TP63, TAOK1, BTNL2, OR7C2,
ATG14, CDIP1, MOSPD1, CORO1A, BAZ2A, COL7A1, CEP162, DNMT3A, PSG7, SPACA1, LAMP2, BMX, HIF1AN, H2BC4, ALPK1, UBFD1, SYNPO, ZNF12, CRISP3, KLHL24, GBA3, PPFIBP2, NCOA1, N4BP1, IFNA2,
STX4, MSX2, OGA, IFNG, SGPP2, STYK1, SKIC2, HHAT, GPR137, TRIM56, SACM1L, SLCO5A1, MAN2C1, PTOV1, PI4KA, TAB2, PPP1R9A, TRANK1, LETMD1, PNKD, TPST2, CXCR6, STX12, GUCY2C, DNASE1,
TTC9, EXD2, MMUT, LDHAL6B, BRS3, KIR2DL5A, ZFYVE26, APOBR, NLGN4Y, TUG1, KL, MAPRE2, CXXC4, PTHLH, SPINK1, APOL2, H2BC12, CYB5R2, AOC2, OVOL2, ACTR8, P2RX3, CYP26A1, SF3B2, DPF2,
REM1, SGSM3, ZBTB39, GPX5, ATP6V0D1, CASZ1, MEGF6, TBX21, CPQ, ZMYND10, LOC114841035, TFAP2A, SYT12, SDC3, FAM193A, TACR2, HECTD3, IGBP1, AP1G2, RRAGD, HOXC11, WIPI1, ADAM20, EEIG1, CDPF1,
ALDH8A1, CHST5, PLCE1, MBNL3, NOMO3, CRELD1, COLEC10, RUNDC3B, MASP1, PLEKHM2, PRKRIP1, PHAF1, PTN, CCDC71, BEX4, SULF1, TSPAN15, KLK15, SLC9A2, CD226, SPINT4, NRDE2, STIL, CREB1, SPI1

Decreased expression (1000):
PSMG1, MRPL12, TMEM109, POLE2, RUVBL1, CYCS, MYC, TSEN2, FABP5, C1QBP, EBNA1BP2, SLC35F2, PYCR1, PCNA, RPIA, NME1, ABCE1, EZH2, PUS7, PAFAH1B3, PYGL, IER3, CDK4, MSN, CD320,
FAM216A, DUSP4, MYBL2, CDC45, INPP4B, ACOD1, FOSL1, PFAS, RIOX2, PUS1, SLC5A6, ELOVL6, TIPIN, ACOT9, BCS1L, CCDC86, ADRB2, MRTO4, SRMS, MAK16, SIGMAR1, UCHL5, WDR12, RRS1, NUP93,
OGFOD1, PDSS1, ENOPH1, PPARG, NXT1, NOP16, MRPL3, FXN, MCM3, CENPX, TIMM9, DAZAP1, ZNF274, PFN1, NHP2, MRPS2, ENTR1, GINS2, POLR1G, SLC25A32, GLRX2, CCND3, DCTD, EXOSC8, POLR3K,
PRMT3, POP5, TIPARP, RPP40, IPO4, BYSL, POLR2I, FTSJ1, NPM3, GCSH, GRPEL1, G3BP1, DPH2, PPRC1, PRMT5, POLG2, MCM10, DKC1, PRMT1, PA2G4, ATP5MC1, ETV4, DNTTIP2, DDIT4, EIF2B3,
ICAM3, HMGCS1, WDR77, DUSP6, RABEPK, C2CD5, TOMM40, DSN1, AIMP2, SPRY4, RFC3, MRPS7, PUM3, AARSD1, UBIAD1, BOP1, RSU1, GART, MRPL15, CISD1, NOP56, FASTKD3, INSIG1, DUS1L, OXLD1,
PRPF4, RFC4, PARP2, NPR2, DCTPP1, EEF1E1, PSRC1, COASY, CDC6, NAT10, COTL1, GNL3, MTPAP, ITPA, MRPL16, ADISSP, SH3D19, PREB, TFB2M, RXYLT1, PARP1, BRIX1, NAE1, IARS1, SDHB,
MRPL4, POLE3, NDUFB6, RPA3, CBR1, UQCR10, PAK1IP1, MRPL58, PSME3, CFAP298, ATP6V0B, NOLC1, ACYP1, TIMM23, TFDP1, ERH, SRSF2, SLIRP, NLRP2B, NAMPT, MRPS16, NCLN, DLAT, GINS1, TAF1A,
RFC2, MIS18A, PMS1, PFDN2, MRPS31, TMEM126B, GEMIN2, MRPL39, GRWD1, TTC27, AMDHD2, NUP85, UTP6, SYPL1, RRP15, TMEM147, GTPBP3, NOL11, RRP1B, TRMT61B, CLN6, MTHFD1, LSM7, EXOSC5, XPO4,
NFIL3, TFB1M, LSM6, IFRD2, PGAM4, DBR1, PDCD5, CKLF-CMTM1, NUDT15, PNO1, GADD45GIP1, PAXIP1, COMMD10, SDHAF3, MRPL35, CILP, GTF2A2, AK8, SELENOT, PSMC3IP, SEH1L, GMFB, PAM16, DONSON, HMOX2,
MRPS17, ZNF593, TIMM8B, U2SURP, EREG, THUMPD2, SMYD2, TXNDC9, PSMA3, NDUFAF4, HEATR3, NARS2, SNRNP25, TRIP13, SDAD1, CCT5, GEMIN4, ANXA7, MCUR1, TUBG1, UPP1, RRP9, PAICS, AGMAT, LSM4,
WDR43, NLE1, PWP2, NDRG3, MCM6, HEATR1, MCUB, URB2, NFKBIA, TRAP1, JPT1, TIMM13, MRPL42, SNRPB, RNPS1, ELAVL1, CDCA4, FKBP1C, TIMM8A, NDC1, NT5DC2, BCAP29, MRPL17, POLR2K, KLF2,
POLR1F, SPPL2A, HAUS7, MKKS, MRPL34, PYCR3, MYCBP, SNRPD2, DHRS11, IL4R, UTP20, RSAD1, WDR74, TAF9, MAPKAPK5, COA4, LBR, CEP83, DBF4, POMK, EXOSC9, PSMB3, SCML2, ERAL1, NUFIP1,
LIPT1, EIF4E, ANAPC1, ITGAE, NAA15, PUF60, TRMT11, NUP62, NSMCE4A, NSMF, CAPN2, SAE1, NDFIP1, WDR3, CLPP, STOML2, WDR18, IRAK1, ASNS, NOAZFP, LOC128966622, APOO, NIT2, RNASE7, UBE2N,
MTERF3, OAT, GTF3A, MPHOSPH6, TTC4, TRA2B, RAP1GDS1, AKAP11, NDUFAF1, COQ3, SINHCAF, THOC7, CRLF3, LRRC20, GADD45B, PPY, ZBTB24, VMP1, OXSM, LRFN4, PLAUR, RMI1, SRSF7, ERO1A, LBHD1,
NUP205, GLRX, TCFL5, TMEM185B, EIPR1, SRSF3, HNRNPAB, IFITM3, RWDD2B, USP39, SLC39A4, HSD17B10, DCBLD2, CTPS1, UNG, EMC8, ASPSCR1, TOMM6, PTPN12, YARS1, SURF2, TM4SF1, DTYMK, POLR3G, NOC3L,
MTRR, POGK, IMPDH1, TARBP1, RNASEH2A, COL4A1, GTF2E2, PAGR1, POP7, PGRMC1, TMX1, SEC23A, NEK3, AIMP1, MCM4, NDUFB2, SNRPG, NIP7, EEF2KMT, CENPU, USP1, LYRM1, TNFRSF12A, RFC5, AK2,
PCDHB11, ARHGDIA, AP1AR, ABCF2, CCNA2, UQCRFS1, SKIC8, EIF2S1, SPOUT1, OXA1L, INTS12, NOL8, ZWILCH, POLA2, AGPAT5, LRP8, UBE3C, ATAD3A, NAA35, CUTC, METTL1, MAT2A, PGC, LYRM4, ALG5,
BCCIP, AK4, CIAPIN1, ITGA6, CCT6A, HEMK2, SLC25A10, SUV39H1, SLC25A12, TMEM33, LDLR, EXOSC2, SNRPB2, TMX2, ATP5MF, UBE2M, FJX1, WDR82, REXO2, WASF3, UFM1, GPD1L, DIMT1, PRPF38B, HGH1,
FEN1, PLGRKT, QTRT2, GFPT2, BCAT1, CD33, DCK, MRPS34, UBE2G2, ZBTB18, SLC43A3, DPM2, MYO19, DNAJC15, ERCC2, DLGAP3, SLC27A5, SRSF10, SLC25A2, GPS1, SSBP1, GUF1, NUP54, GSPT1, COQ2,
CMC2, PCYT2, HSPA14, MRPL46, SUMF2, MAP3K6, POLD2, UCK2, MTCH2, PLEKHJ1, PYDC1, OIP5, DHFR, TLCD3A, SMYD5, MAPK9, FAAP100, MICU2, LSM2, SNRPF, FKBP1A, CENPS-CORT, DNM1L, SPG21, GINS4,
MAPK1IP1L, CCDC59, GET3, TGFBR2, TBC1D2, ARL4A, PVR, DDX39A, NDUFAF3, DUS4L, ERCC6L, EMC6, RIOX1, SLC2A6, TCEAL4, HLA-DRB4, COX10, RHOB, VRK1, EMP1, NDUFAB1, EIF4A3, COA7, ACLY, PRPF31,
DSCC1, GPN1, PRKAA1, TCOF1, LRRC40, SLC25A13, DNAJC2, TSC22D3, PNPO, SSR3, DNAJC9, COL4A2, DDX1, GMPPB, HSPBAP1, MMD, ASL, HSPBP1, RBM28, DHODH, TIMCC, RPL39L, PSMB6, EPRS1, IARS2,
ITGB1BP1, BSPRY, AARS1, MTFR1, IFI30, FASTKD1, USP14, PRPF19, YWHAH, NEDD4, TK1, TIMM44, ADSL, ANXA3, DDX19A, LEPROTL1, GLMN, NINJ2, TARS1, TCTA, KCTD5, NOP10, MRPL37, DDX28, DARS2,
ATP5PO, DDX56, AP1S1, NOP2, HDHD5, GPN3, PUS7L, AKAP12, ANP32E, SNRPA1, GAR1, CEBPD, QTRT1, TOE1, DCAF17, HNRNPDL, SLC25A11, SETMAR, STMN1, PCCB, ALG6, SAC3D1, COMMD3, RBFA, ATXN7L1,
UBA5, MAD2L1, ATP5F1C, MOCS2, CLPX, HMGA2, RUVBL2, DDX46, ABCA3, MECR, TBCCD1, QDPR, POLR2L, UQCR11, UBP1, ARPC5, DNMT1, BZW2, DTL, ACTL6A, DDX18, WDHD1, GSTO1, GTPBP8, CAMKMT,
PHF11, BCL7B, AIDA, POLR1E, SACS, EXOSC4, CYTH1, NOC4L, GEMIN6, ZBTB35, PRDX1, MAP2K1, CGREF1, SERPINB1, SQOR, NVL, PDCD2, VARS1, DDX10, TRMU, DHX35, HACD1, NCBP1, ASF1B, PPP1R14B,
HDAC2, RPS6KA4, MRGBP, SYNCRIP, ISOC1, RBFOX1, CAAP1, ACACA, TUBGCP5, FKBP3, SPRY2, SRPRB, TIMM17A, HNRNPK, SREK1, TMEM230, IMP4, NRIP3, RBL1, TMEM14A, SLC20A1, TIMM10, ATP5F1D, AUNIP, ACTR5,
MLEC, MLST8, VASH2, BPNT2, ETV1, TUBA4A, ZNHIT3, ITGB3BP, TACC3, UBE2NL, DGUOK, UTP18, AURKB, ARHGDIB, SUPT16H, RPH3A, TTI1, MSTO1, MRPS35, TMEM43, TICAM1, PRR7, ANP32A, PPA2, KYAT1,
FKBP5, ZNF146, VSNL1, ASB13, ZNF23, CHEK1, SERPINA2, PSMA4, AATF, COLGALT1, DFFB, NELFCD, STK25, SNRPE, NME6, TEAD4, CNBP, TMEM160, HPRT1, TMEM120B, ANXA2, CALB2, CYTL1, NFX1, ACTR3B,
ATP5MC3, SDHD, OXSR1, GRB2, LDHD, PALB2, STAC, EIF4EBP1, B4GALT2, PPP2R2A, SRSF1, GALNT10, ADI1, ZDHHC6, PAXBP1, IDI1, SMARCA4, TPGS1, BACE2, PPP1R8, POLD1, TSR1, FARSA, ARMCX5, NPLOC4,
FCN1, RHOA, MSMO1, TMEM14B, NAA10, ADORA2B, APRT, LIAS, POLR2H, ADGRE1, MAP3K14, PPA1, MCM7, PEX3, RPP25, RBM14-RBM4, SRRD, SNAI2, FN3KRP, HMGB1, DNPH1, SNRNP40, ATP6V0E2, ARMC6, SMC5,
NELFB, NAV3, CEP170, DHCR7, TIAM1, CYREN, PCBP4, NOL7, PRR3, PIP4K2B, UBE2V2, CDC123, NTAQ1, ABHD14A, MRPS33, BHLHE40, MCAT, TUBA1C, AZIN2, SMN2, ARPC1A, ZFP36, FASTKD5, MRPS15, COA3,
NAT9, POLA1, PCID2, PHLDA2, CDC7, NOC2L, VRK2, ESF1, GCFC2, MFHAS1, ATG3, OTUD3, DDX54, TRIM28, COMMD8, NOP14, VBP1, NMD3, SF3A3, IMMT, LINC02762, GATAD2A, KRT81, ACTR10, MKRN2,
ZMYND11, ILF3, NFKBIB, EML4, ALG8, SNAPC1, TPM4, RPF1, CLPB, COPS6, DNM1, MRPL23, DESI2, CETN3, C1GALT1, PDF, WSB2, MTG1, FIRRM, IDE, ELAC2, SSR1, CORO2B, BAG2, MNAT1,
CNN2, IFITM2, DNA2, MDN1, FKBP14, CDK5R1, SECISBP2, MAPKAP1, VCPKMT, NEFM, STX1A, FXYD5, CDKN3, TRIP10, ASDURF, BST2, PALS2, INPP5F, PTS, MRPS27, PROSER1, ENOSF1, LRRC59, POT1, POGLUT1,
GOT2, RNF126, MBIP, ALG3, CDH18, ESD, OSMR, UAP1, SSB, SEPHS1, PRKAG2, FGFBP1, WDR4, STOML1, SPANXA1, FAH, PPCDC, DUSP12, SS18L2, P2RX5, SCML1, MTHFD2L, ALDH1B1, HMGN4, ELP4,
SNU13, OXCT1, ISG20L2, TWNK, LARP1, AASDHPPT, LOC112694756, HNRNPR, TRIM44, CAPN15, ENY2, PRPS1L1, YRDC, KANK1, MEMO1, POLR2D, CCNL1, CENPN, DUT, CAVIN1, DNAJC10, HRAS, UCHL3, SLC35B1, DRAP1,
TUBGCP3, SLC43A1, AK6, UMPS, TMEM11, LIF, TSEN34, MED8, POLRMT, EXOC5, ECD, RANBP1, RFK, BICD2, GLRX3, SMIM44, FAM174C, NUP155, NDUFA3, NME2, SCD, GPRC5A, ADIPOQ, LY86, INPP5A,
MLXIPL, RBMS1, RAB27A, LILRB2, ANKRD1, UBE2E1, SCARB1, GTPBP4, PLEK2, SLC25A15, NDUFA7, MTX2, METTL8, TTLL12, MCL1, ANTKMT, UBA2, ASB6, MELK, SLC1A3, LINS1, DCLK1, OASL, TMPO, RITA1,
LIPG, ZNF83, TRAPPC12, TRAPPC3, EMD, COG5, HLF, PRKAR1B, SPDL1, NABP2, LPL, COX11, LOC128966597, NUP37, ADPRM, SUB1, LAS1L, TRIM37, PSMC6, UTP25, RAD51C, ISOC2, ORC5, TASOR2, CAPN7

Gene set: CRCGN015_MCF10A.TP53.M_24H:G15
tanespimycin 1.11 um perturbation at 24 h in MCF10A.TP53.M (Carcinogenome)
